# ppard 23093780 pancreatic beta cells lof mouse gpl1261 gds4320

Organism: Mus musculus
Source: Enrichr library TF-LOF Expression from GEO
Set type: genes differentially expressed after knockdown, knockout, mutation or overexpression of the named gene
Resource: http://www.ncbi.nlm.nih.gov/geo/

Up-regulated or higher (889):
1810014B01Rik, 1810019N24Rik, 2410003I16Rik, 2810025M15Rik, 3222402N08Rik, 4921525O09Rik, 4930474H20Rik, 4930480K02Rik, 4930542N06Rik, 4930557B21Rik, 5430405H02Rik, 5730420D15Rik, 5730460C07Rik, 6330563C09Rik, 9330159F19Rik, 9430015G10Rik, 9530053H05Rik, A130010J15Rik, A330033J07Rik, AA958820, Aass, Abca1, Abca3, Abcc1, Abcc5,
Abhd11os, Abhd5, Abraxas2, Abtb2, Acad11, Acadsb, Acod1, Acox1, Acp1, Acp3, Acsf2, Acsl4, Acsl5, Acvr1c, Acyp2, Adam10, Adarb2, Adgrf5, Adgrg6, Adm2, Adora2b, Adpgk, Adtrp, Aff4, Afg1l,
Agfg1, Ahnak, AI506429, AI956758, Aicda, Aida, AK016930, Ak2, Ak4, Akap1, Akt1, Aktip, Aldh9a1, Aldoa, Amigo2, Anapc16, Angptl8, Ankrd37, Ankrd54, Antxr1, Anxa7, Ap2b1, Ap2m1, Apc, Apex1,
Apob, Apobec1, Apoc3, Aqp4, Araf, Arfgap3, Arfgef2, Arhgap12, Arih2, Arl5a, Arsa, Asah2, Asap1, Atf6, Atg7, Atl1, Atox1, Atp8a1, AU016576, AU040320, AV205260, AV264369, AV356799, AV370587, AW551984,
B3galnt1, B3galt1, B3galt5, B4galt1, BB306828, BB321369, BB357628, BB430136, BB539486, BB668084, BC003331, BC005537, BC026585, BC028471, Bcap29, Bcat1, Bcl2a1d, Bcl2l1, Bcl2l13, Bcl2l2, BE651535, BE948255, BE986922, Bex3, BF607205,
BG068937, BG069003, BG069694, BG069873, BG074974, BM219442, BM239026, BM239897, BM249454, Bnip3, Bptf, BQ031062, Brd2, Bsdc1, Btbd8, Bzw1, C030034E14Rik, C3, C77789, C78339, C9, Ca13, Ca5b, Ca8, Cadm2,
Calm1, Calr, Capns1, Carns1, Cask, Casp3, Cav1, Cblc, Ccdc186, Ccdc47, Ccdc71l, Ccdc85a, Ccdc91, Ccnc, Ccser1, Cct3, Cd1d1, Cdc14a, Cdc42se2, Cdca7, Cdh17, Cdk10, Cds2, Celf2, Cep19,
Ces5a, Cfap418, Cfb, Cftr, Chchd3, Chgb, Chid1, Chn1, Chpf2, Chpt1, Chst9, Ciao1, Cish, Cks1b, Cldn1, Cldn2, Clec1b, Cln8, Clta, Cmas, Cmtm6, Cndp2, Cntn3, Copz1, Coro7,
Cox5a, Cp, Cpeb2, Cpeb3, Cpox, Cpxm2, Cradd, Crbn, Creb3, Creld2, Crip1, Crispld2, Crybb3, Cryz, Csf2rb, Csnk2a2, Ctbs, Ctnna1, Ctnnbl1, Ctsb, Ctss, Cttnbp2, Cul5, Cux2, Cxcl11,
Cxcl5, Cyb5a, Cybb, D830016K09Rik, Dapp1, Dbi, Dcaf10, Dct, Ddx19b, Dennd1c, Deptor, Derl2, Dglucy, Dhdds, Dhx40, Dipk1a, Disp2, Dixdc1, Dlg2, Dnah8, Dnajb11, Dnajb9, Dnajc5, Dnm3, Dph6,
Dpp3, Dpy19l2, Dpys, Dynlt3, Ecm1, Edem1, Edem3, Eef1akmt1, Efna5, Efnb2, Efr3a, Ehd1, Ehd4, Ehhadh, Eif4g3, Elavl2, Elmo1, Elp3, Emb, Enc1, Endog, Eno1b, Enox1, Enpp2, Ensa,
Entpd2, Epb41l4a, Epcam, Eps15, Eps8, Ergic1, Erlin2, Ern1, Ero1a, Esyt1, Eya3, Ezr, F8, Fabp4, Fam162a, Fam174b, Fam204a, Fam98b, Fbxw18, Fbxw24, Fbxw7, Fgfr2, Fgl2, Fhad1, Ficd,
Fli1, Fmo1, Foxk2, Fto, Fzd3, Fzd4, Fzd6, G6pdx, Gaa, Gabarapl1, Gabpb1, Gabrb3, Gad2, Galnt14, Galnt7, Gapdh, Gbp10, Gbp6, Gbp8, Gcsh, Gde1, Gdf3, Gemin6, Gfpt1, Gfra3,
Ggact, Glg1, Glo1, Glrx2, Cycs, Gm10128, Gm15821, Gm17767, Gm266, Gmnn, Gna13, Gnai3, Gnal, Golga1, Golph3l, Gpa33, Gpc6, Gphr, Gpi1, Gpm6a, Gpr135, Gpr180, Gpr26, Gpx1, Gpx3,
Grem2, Grhl1, Gsdma, Gss, Gsto1, Gtf3c4, Gsr, H13, H1f2, H2-Q7, H3c15, Hacd3, Hapstr1, Hars1, Hcfc1, Hcn1, Heca, Hif1a, Hipk2, Hltf, Homer1, Cpd, Hopx, Hsbp1, Hsd17b11,
Hsd3b2, Hsp90b1, Hspa13, Hspa2, Hspa5, Hspa8, Htatip2, Hyou1, Icam1, Id4, Ifi202b, Ifi35, Ifngr2, Igf2r, Igfals, Igfbp3, Ikzf4, Il12b, Il13ra1, Il1rap, Il1rn, Il4ra, Il6, Ina, Insl6,
Ints3, Ints6, Ints9, Ipo8, Iqgap1, Irf5, Isg20, Itfg1, Itga10, Itga6, Itgb1, Itk, Itm2c, Ivd, Jun, Kcna2, Kcne4, Kcnj5, Kcnk10, Kcnk9, Kdm5a, Kif16b, Kif1b, Kirrel3, Klhdc2,
Kplce, Kpnb1, Krtap13-1, Krtap14, Lactb2, Laptm4b, Laptm5, Lcor, Lcorl, Leprotl1, Lgmn, Limk2, Lipa, Lmbr1, Lmna, LOC100048117, LOC100505173, LOC544903, Lonrf3, Lpp, Lrch2, Lrig3, Lrrc8c, Lrrtm2, LTO1,
Madd, Mal2, Man1a2, Map4, Map7d2, Mapk14, MARC2, Marchf11, Matn2, Mcfd2, Mcoln1, Mcph1, Mctp1, Mdh1, Medag, Mesd, Mfap3, Mfap3l, Mfsd6, Mical3, Micu2, Mief1, Mims1, Minpp1, Mkrn1,
Mlkl, Mllt11, Mmadhc, Mob4, Mos, Mgat2, Mrc1, Ms4a4c, Ms4a6b, Ms4a6d, Mtarc1, Mtdh, Mtf2, Mtmr10, Mtmr4, Mtmr6, Mtpn, Mvp, Mylk, Myo3a, Myo5a, Naa50, Nabp1, Nacc2, Narf,
Nat8f2, Nat8f4, Nbr1, Ncan, Nceh1, Ncoa7, Ndst1, Nek6, Nek7, Ngfr, Nhsl3, Nip7, Nipa2, Nipal2, Noazfp, Noct, Nol11, Nol4l, Npr3, Nptn, Nrxn3, Nsmce1, Nucb2, Nudt10, Nudt11,
Nudt9, Nup93, Nus1, Nxn, Oat, Osbpl6, Otud7b, P2ry14, P4ha1, P4hb, Pabpc1, Pafah1b1, Paip2b, Palld, Panx1, Pag1, Paqr3, Pcdhac2, Pde1c, Pde5a, Pde7b, Pde8b, Pdia4, Pdrg1, Pdzd2,
Pdzd8, Peds1, Pelp1, Penk, Pex11g, Pfkfb4, Pfkp, Pgam1, Pgap4, Pgd, Pgk1, Pgs1, Phtf2, Pigg, Pik3c3, Pitpna, Pitpnc1, Pitrm1, Pkib, Pkm, Plet1, Plod3, Plxdc2, Pnp2, Pnpo,
Pomgnt1, Ppard, Ppfibp1, Ppih, Ppm1a, Ppp1r36dn, Ppp2r2b, Ppp3ca, Prkd1, Prl3d2, Pros1, Prpf40a, Prpf6, Prr13, Prr5l, Prrc2c, Prrx1, Prune2, Psd4, Psma5, Pstpip2, Ptcd1, Pten, Ptger4, Ptgr2,
Ptpn12, Ptpn9, Ptx3, Qtgal, Rab11fip2, Rab30, Rab33b, Rab3c, Rab3d, Rab7, Rab8b, Rabepk, Rabgap1l, Rad17, Rap1gds1, Rap2b, Rapgef6, Rasal2, Rasgrp1, Rbbp7, Rbbp8, Rbm45, Rdh9, Rerg, Retreg1,
Rffl, Rgs1, Rgs5, Rhpn2, Ripk4, Rit1, Rnasel, Rnf11, Rnf139, Rnf180, Rnf185, Rnf19b, Rnf41, Rnf8, Rora, Rpap2, Rph3a, Rpl14, Rpl15, Rps6ka5, Rps6ka6, Rsph9, Rtkn2, Runx1, Rusc1,
Rwdd2a, Saa1, Sap18, Scamp1, Scamp5, Scarb2, Scn9a, Scnn1g, Sdc4, Sdcbp, Sdf2l1, Sdsl, Sec23b, Sec63, Sel1l, Selenoi, Selplg, Sema4d, Septin7, Serinc1, Serinc5, Serp1, Spic, Sftpd, Sgk2,
Sgms1, Sgpp1, Sh2d4b, Sh3yl1, Shox2, Sidt2, Siglec1, Slamf8, Slc16a6, Slc25a20, Slc25a26, Slc25a48, Slc2a13, Slc31a1, Slc35a2, Slc37a3, Slc38a10, Slc39a1, Slc39a11, Slc39a6, Slc41a2, Slc4a4, Slc5a3, Slc5a9, Slc6a20a,
Slc71a2, Slc7a7, Slc9a6, Slc9a9, Smarcb1, Smndc1, Snap23, Snap47, Snapc1, Sncb, Sntg2, Soat1, Socs2, Sod1, Xdh, Sowahb, Sox11, Spaca1, Spag9, Spcs1, Spcs3, Spg7, Spint1, Spop, Spout1,
Spred1, Spryd7, Sptlc1, Sptlc2, Sqle, Srbd1, Srpk1, St3gal3, St3gal5, St3gal6, Stag1, Stt3b, Stx12, Suclg1, Sugct, Sugp2, Sumf2, Sun3, Surf4, Surf6, Svil, Syce2, Syn2, Syndig1l, Synpr,
Syt10, Syt11, Sytl3, Syvn1, Taf7l2, Tap2, Tax1bp1, Tbc1d20, Tbc1d4, Tbc1d9b, Tbcd, Tbcel, Me1, Tcta, Tdo2, Tgfbi, Tgm5, Thbd, Thoc7, Timm29, Tlcd4, Tle4, Tm4sf1, Tm6sf1, Tm9sf2,
Tmc4, Tmc7, Tmed5, Tmed9, Tmem164, Tmem168, Tmem178, Tmem207, Tmem255a, Tmem26, Tmem38a, Tmem40, Tmem41a, Tmem41b, Tmem47, Tmem74, Tmlhe, Tmtc4, Tnfaip2, Tnfaip6, Tnfaip8, Tnfrsf11b, Tnfrsf1a, Tnip1, Tnpo1,
Tor1aip2, Tor1b, Lcp1, Tpd52, Tpd52l1, Tph1, Tpi1, Trabd, Traf2, Tram1, Trappc2, Trim24, Trim27, Trmt13, Trpm1, Tspan14, Tspan31, Tsr3, Tst, Ttc6, Ttl, Ttpal, Ttyh1, Tubg1, Twf1,
Txndc12, Txnl1, Txnrd2, Tyrobp, U62386, Uba3, Ube2b, Ube2d2a, Ube2m, Ube3a, Ube3c, Ubxn6, Ugcg, Ugdh, Ugt1a1, Uhrf2, Unkl, Uprt, Uqcrc2, Urod, Usp47, Uspl1, Utp23, Vgll4, Vps25,
Vsir, Vwa5a, Wars1, Washc4, Washc5, Wdr37, Wfdc15b, Wipf1, Wipi1, Wnt5b, Xbp1, Xkr4, Xpa, Xpnpep1, Xpo6, Xpr1, Yipf2, Yipf5, Ypel5, Ywhag, Ywhah, Zap70, Zbp1, Zbtb20, Zcchc14,
Zdhhc23, Zdhhc6, Zfp120, Zfp277, Zfp367, Zfp451, Zfp697, Zfp82, Zfyve27, Zkscan6, Znrf2, Zranb3, Zwint, Zxdc

Down-regulated or lower (527):
Nt5dc2, Mbd1, Stc2, Syne4, Papola, Arhgef17, Mad2l1, BB497304, Nes, Grin2a, Ndrg1, Cracdl, AI597042, Adcy9, GM19970, Patz1, Hhex, Cr1l, Ctdsp2, Anapc5, Anxa11, Cntnap2, Slitrk1, Hba-x, C1qtnf4,
Samd4, Csdc2, Rpf1, Slc30a8, Cdh13, Ska1, Phf14, Rpl31-ps17, Anpep, Prdm2, Tlcd3b, Emid1, Il1r1, Gm9790, Tubb4b, Mela, Ptprt, Fah, H3f5, C030007D22Rik, E330034G19Rik, Gpr137b, Ppp2r5a, BB076850, 8430432A02Rik,
Insm1, Epb41l2, Zc3h14, Cdc50b, 4833441D16Rik, Sez6l, Lrig1, Hspa12a, 6330415G19Rik, Dapl1, D8Wsu26e, Tpbg, Npas3, BB535836, Csmd2, Syne1, 2900046D03Rik, Akr1c14, St8sia2, Ewsr1, Gm9648, Cep15, Ctbp1, Sfxn3, Th,
Mvb12b, BB161726, Bscl2, Dcaf7, Eif4g2, Ttll11, BE945685, BC037034, AV303202, Relch, Lzts2, Dok7, Arhgap17, Cstpp1, AU043103, Ttll10, 4932412D23Rik, Actb, Armc9, Snrpf, AI503316, Ppp1r37, Gm10791, Ybx3, Casp7,
Pigyl, Zfp365, Maged2, Nectin3, Mecr, Parp11, Ribc1, Odf4, Gm8273, AW556334, BM240017, Gcat, AI847963, BB524771, AU042951, H3f3a, Impdh2, Rorc, Ccna2, 4930517E11Rik, Kcnh1, Degs2, Macrod1, Ptpn13, Mrpl21,
BE628495, 4932443L11Rik, BG065302, Bcl11a, BB748505, Kalrn, Phykpl, Fads2, Mlph, Cdca8, Chchd7, Cxadr, Sp8, Hgsnat, Trav12n-2, Ppt1, Syncrip, 2900093K20Rik, Chchd10, Rbm33, Dctpp1, Ccl27b, 1010001B22Rik, BC020402, Rps2-ps6,
Arg1, Bcl9, Anxa2, Otoa, Chlsn, S100a6, Six4, Mecom, Glul, Sdc2, T2, Tmem256, Meis1, Fadd, Wwc2, BG074150, Pi4ka, Samtor, Malat1, Tmem65, Ing2, Ndufb6, BB126071, 4933436N17Rik, Cox8a,
Tmsb15l, Nlgn3, Ncor1, Caps2, Gpr19, Prl7a1, Gstm2, Aatk, Samd14, Arhgap9, Api5, Nrip2, Rcsd1, L1cam, Rev3l, BB449824, Hspb8, Cpne9, Ghsr, Plek2, 1110020A21Rik, Chac1, Stra8, AA675344, Skp1,
Gc, Cbs, BB248804, Rpp40, BM939341, Rcn1, Mybph, BB549552, BE979939, Kif12, Ankib1, Mrps5, Atf7ip2, Ercc8, Fam120aos, AI174045, Gna11, AA863600, S100a16, BB019247, Gcg, Igf2, Atp5if1, Fxr1, Xpo7,
Pitpnm2, Ldlrad3, Rgs11, BB433596, Ankrd29, Vegfd, Zbtb25, 1700105P06Rik, Myl12b, Foxm1, Trmt9b, Fancc, Tlcd1, 2900026A02Rik, 2610012C04Rik, BB344289, Btg1, Ifitm2, Slc6a1, Chd5, Gm5617, Nhlh2, A230051N06Rik, Myo5b, 5830442K09Rik,
Insrr, Stk39, Irx2, BG073566, Agbl4, Kmt5a, Ubn2, Lgi2, Selenbp1, BE852876, AU014876, BB361748, Tmtc1, Cdkn1b, Rbmx, Pdgfa, Rpl13, Carmil3, Adarb1, Snhg8, Dynlt2b, Iqsec1, Klk1b3, Fam107a, Timmdc1,
BG073919, BC021831, BB220904, Pdcd11, Ctf1, Slc38a5, Sulf2, BB339034, Cd24a, Zfp644, Tanc2, Galns, BG069607, 4930463O16Rik, Prom1, Cd7, 5530401A14Rik, Sephs2, Sh3bgrl2, Snrpg, Fxyd3, BM220820, Itpr3, Cdk13, Cks2,
Mlxipl, Neto2, Nrxn1, BM238390, C130073F10Rik, Zmynd8, Scg5, Nanos1, Mtres1, Pcsk9, Braf, Irx1, Rhobtb3, BC025920, Hmgn3, Dab2ip, Utp14b, Slc6a9, Ttc7, 9030607L02Rik, BE991737, G0s2, Inpp5a, Zfp280c, 1700086P04Rik,
Ptar1, Uqcc5, Clmn, Reln, Hnrnpab, 5830407E08Rik, Rpl28, Hspbap1, BB392770, Sarnp, Rab27b, Slamf1, Mrps24, Hmgn1, Snhg5, Slc38a3, Anapc10, Vav2, Prrc1, Rbm8a, Gria2, D10Ertd447e, Gjd2os, Tex15, Tox3,
Lin9, Golga7b, AW213766, Mthfd2, Ntm, Vsnl1, Zfp691, Ninj1, Pld1, Stmn1, 5830454E08Rik, Tmem139, Itm2b, Pyy, Ywhaq, Spsb4, Wwc1, Ccdc136, Cpe, BC061194, Usp29, Clxn, Cib4, Pick1, Baz2b,
Fus, LOC100049077, C820005J03Rik, Spopl, Arhgef2, Hdac6, Samd5, Coa8, Etv1, 2310065H11Rik, Pappa2, Cxcl16, Cotl1, Bex1, BB307636, Smim10l1, BG068653, Jup, H1f0, Lyst, Sst, Eml5, C230072F16Rik, Slco1a6, Tox,
Ipo7, Gab1, Slc4a7, Limd2, Tmem179b, Acaa2, AK020571, Rpl18, Hoxc5, 1700066C05Rik, Zfpm1, 1500009L16Rik, 6530413G14Rik, Speer4a1, Serinc3, Zfp148, Gpd2, Sh3bgrl, Usp3, Il11ra3, Shisa2, Hpcal1, Map1a, A930001A20Rik, Cntn1,
Pkig, Trim28, Banf2, Kctd14, Gm8350, AW492145, Gm19544, Edn3, BG084330, Rpl37rt, 2310010J17Rik, Myadm, Eps8l2, LOC100504423, Gm17275, BC030499, Tat, 5830490A04Rik, Ugt2b34, 4930519E07Rik, BE986094, Dicer1, BB468700, Med13, Spag1,
Plxna1, Mansc1, 1700026J12Rik, Pdlim5, Rb1, BE633750, 1428670_AT, Kctd18, Map4k4, Rps19, Pcbd1, Trgv1, D330013E07Rik, Pcdhb4, C77027, Ptprg, BM224051, Rps17, Plscr3, Gria3, Atxn2, Vipr1, Slc22a23, Tardbp, Vps37a,
C920021L13Rik, Adora1, Ptrh2, Slc22a17, Jag2, BE992966, Mgam, E430016F16Rik, BB540658, Necab2, Prpf39, Iscu, Col18a1, P3h4, BB106520, Tmem131l, Kri1, Hes3, Cstf3, Isca2, Trib2, Rps8, Fkbp3, Acot2, 5530601H04Rik,
Tob2, Entr1, Nr6a1, Ncbp2as2, Ano6, Maf, C79240, Ankhd1, Rbp4, 9530006O14Rik, Prkci, Ccdc138, Tnik, Foxp1, Aldh2, Fhod3, Catsperd, AU040100, Rasd2, BM117103, Oxsm, Kcnj6, BG074667, Fabp3, Cadm1,
Prdm16, Myo15b

Study: GDS4320
